Organism: Homo sapiens
Source: Enrichr library LINCS L1000 Chem Pert Consensus Sigs
Set type: genes differentially expressed after treatment with a drug or compound
Resource: https://maayanlab.cloud/sigcom-lincs/#/Download

Up-regulated or higher (244):
YTHDF1, TAF1D, CCDC86, CHI3L2, COPS7A, TSPAN7, CD19, COLGALT2, EBAG9, TESC, RAB27A, KLK10, SOX9, FGFR3, TPM4, CTSH, TCN1, CEACAM1, TIMP1, SLC2A5, TUBB6, TF, SHROOM2, EPHA4, KLHDC8A,
KLK11, RPP38, SFN, SSBP2, STOM, FXYD3, GREB1, TNC, MYL9, TRIM29, PRRC1, CEACAM6, EMP1, MAOA, ARFGEF1, BCL2A1, A2M, ACSL1, PDXK, PLCB1, PRAME, CAPN6, HK2, CADM1, CD3D,
TAGLN, MRPL57, ASRGL1, LRP10, THBS4, ISG15, ECHDC2, SNRPB2, KRT6A, APOC2, GBP2, TIMM9, LEF1, SERPINA5, MGP, CD38, SERINC5, FAM107A, CAV2, CDK2AP1, CITED1, IGHMBP2, SPRR1B, CALB1, CALD1,
ITGA6, NCALD, ZBTB16, VSNL1, STAR, VAMP8, PNN, FLRT3, NTS, SORD, GBP1, POU2AF1, CXCL5, KCTD12, MYCN, RBP4, LMO4, IRS1, KRT17, ISG20, ENTPD1, LPAR6, CP, MREG, TCIM,
KLK3, RHOBTB3, DENND2D, SERPINA1, AQP3, ZMYM2, UGT2B28, FZD7, VPS28, SEPHS1, NMD3, CLU, HGD, IL1RN, NREP, SH3BGRL, ADAM10, EPS8, MMP7, PTX3, PLA2G2A, KRR1, AUTS2, DMXL2, FUBP1,
KDELR3, AKAP12, ENC1, TNFSF10, VCL, NPY, DSG3, NUDT11, NXT1, PCK2, CD74, PEG3, ANXA4, CAMK2N1, VNN2, SIDT2, SPRR2B, LMO2, ARHGEF18, DCLRE1C, MRTFB, DOK5, SKAP2, STAT1, GAP43,
CD163, ZNF91, NAXD, ABLIM1, FAIM, CYP26B1, ARPC5, TNF, GPRC5A, SNAP25, ZNF83, ZNF512B, ARHGAP5, MME, F5, PLBD1, NEFH, NRCAM, CHAC1, ROBO1, ARHGEF3, FKBP5, TENT5A, UBE2J1, DNAJB6,
TCL1A, ZEB1, VDAC1, TPM2, FOLR1, PLPP1, MARCKSL1, MSRB1, PLA2G5, CFI, SOBP, ALOX5, LGALS3, CENPE, ZMIZ1, SLPI, TRAM1, GALNT1, PAX5, F3, CORO1A, ELOVL2, GALNT7, PHLDA2, MS4A3,
OLFM4, S100A2, CST3, ZNF586, MAL, ZIC1, CARMIL1, PRPF4, MTF2, HBB, SMARCA1, PCMTD2, WFDC2, SPARCL1, TNFRSF11B, SORL1, TACSTD2, ATP5MF, SDC2, CYP3A5, MS4A1, GLRX2, CD14, CTSE, HIC2,
KRT13, GALNT11, DLG1, IDO1, KRT16, CCL4, PCNA, TRH, CCL20, SERPINB5, S100P, LAMB3, HNMT, MSMB, SLC6A14, AK4, NFAT5, GRIA2, DHRS2

Down-regulated or lower (248):
CCP110, HTRA1, COL10A1, CDKN1B, TFPI2, TIAM1, PBLD, MAPK13, TYRP1, PIP, MAP3K8, LTF, TBCC, USP7, CCL2, NEDD4, FSTL1, MT1M, BCHE, NDUFS7, IL10RA, S100A14, PGF, COL5A2, ID2,
SRC, KMO, PROM1, SLC26A3, NR3C1, PBX3, NOL3, SLC50A1, FDPS, PLAU, TPPP3, STEAP3, CCL21, P2RY14, SLC16A6, PPIE, SDC1, GLO1, AREG, KCTD5, SHB, SUPV3L1, EFNA1, TSPAN3, GPR183,
STUB1, TUBB2B, NEK2, FNBP1, ALDH2, CILP, SLIT2, YPEL5, LRRC15, PADI2, SALL2, POPDC3, S100A8, GSTZ1, MYLK, MXI1, SYBU, HSD17B2, THAP11, TDP2, ACAT2, STAG2, TMEM231, BPHL, B9D1,
IL7R, SNCA, AKR1B1, CD209, ZG16, UCHL1, DUSP3, CCN1, MELK, TPSB2, TMC5, PLGRKT, FABP4, AURKB, TUBA1A, ZBBX, MBP, SLC7A11, UBE2M, PLPP2, MUC2, CRABP1, FA2H, AK1, NDN,
APOLD1, CD4, PTPRE, TDO2, TPSAB1, ADGRE5, CHEK2, S100A10, AXL, PHGDH, UROD, CES1, VPS26A, NR2F1, PLA2G4C, CTBP2, MAP1A, EFHC1, FZD2, CD200, WFS1, HSPB8, CCNO, TECR, PLS3,
GNAL, PLCE1, PNPLA3, PIH1D1, ZNF395, MAF, SOX11, TSC22D1, PRDX2, GREM1, GSE1, SLC38A1, ATP6V0D1, ADH1B, LBP, BSDC1, EFEMP1, CTSS, IQCK, DEGS1, ATP10B, IL13RA2, NAT2, UQCRC1, DACH1,
KCNE4, IPO13, P4HTM, APLP2, SERPINB6, VWA5A, PCOLCE, SFXN3, ESR1, GAL, GAS6, ARHGAP29, ELOVL1, SIRT3, GFOD1, NID2, NVL, FAM234B, AKR1C3, CERS2, AKAP8, DNALI1, RAPGEF5, NDRG4, PLIN2,
ITGB5, CDC20, NDUFB8, MSMO1, RTN1, REEP1, KCNS3, MYCL, ID1, SRPX, PTP4A2, MCUR1, PHF20, MFAP2, SULT1A1, RTN2, GPX4, CFTR, TXNIP, KRT8, EML1, PLAAT3, HEBP1, WDTC1, TGFBI,
CD36, SLC5A6, DHCR7, TNIP1, ANO3, LDLR, PBX1, E2F2, ZEB2, ALCAM, CKB, FCER1A, ADGRF5, IKZF1, CEBPB, DLD, ORC1, EEF1D, ARL6IP1, CD8A, CLIC5, IQCE, CH25H, KRT18, RFC2,
CHMP1B, CNTNAP2, CSF2RB, CXCL12, OAT, EFHD1, LDOC1, PDE4DIP, TPD52, TMEM255A, ASS1, FADS2, LMNA, FBXO28, APC, CYP26A1, MCTP1, PPT1, HLA-DQA1, RPL39L, THY1, EXPH5, HSPA1A

Gene set: Sotagliflozin
